# CPC007 VCAP 6H-k784-3187-10.0

Organism: Homo sapiens
Source: Enrichr library LINCS L1000 Chem Pert
Set type: genes differentially expressed after treatment with a drug or compound
Resource: https://clue.io/

Up-regulated or higher (133):
- AAMDC (adipogenesis associated Mth938 domain containing)
- AASS (aminoadipate-semialdehyde synthase)
- ABCD3 (ATP binding cassette subfamily D member 3)
- ADCY2 (adenylate cyclase 2)
- ADCYAP1 (adenylate cyclase activating polypeptide 1)
- ADH5 (alcohol dehydrogenase 5 (class III), chi polypeptide)
- AK2 (adenylate kinase 2)
- AKAP8L (A-kinase anchoring protein 8 like)
- AMT (aminomethyltransferase)
- AMZ2 (archaelysin family metallopeptidase 2)
- APOE (apolipoprotein E)
- APOOL (apolipoprotein O like)
- APPBP2 (amyloid beta precursor protein binding protein 2)
- ARHGAP28 (Rho GTPase activating protein 28)
- ARHGEF3 (Rho guanine nucleotide exchange factor 3)
- ARIH1 (ariadne RBR E3 ubiquitin protein ligase 1)
- ARL6IP1 (ARL6 interacting reticulophagy regulator 1)
- ASB4 (ankyrin repeat and SOCS box containing 4)
- ASCL1 (achaete-scute family bHLH transcription factor 1)
- ASRGL1 (asparaginase and isoaspartyl peptidase 1)
- ATG4B (autophagy related 4B cysteine peptidase)
- AURKA (aurora kinase A)
- B9D2 (B9 domain containing 2)
- BATF (basic leucine zipper ATF-like transcription factor)
- BSPRY (B-box and SPRY domain containing)
- BTN3A3 (butyrophilin subfamily 3 member A3)
- C11ORF48
- C1QA (complement C1q A chain)
- C2CD5 (C2 calcium dependent domain containing 5)
- C5 (complement C5)
- CACFD1 (calcium channel flower domain containing 1)
- CACNG5 (calcium voltage-gated channel auxiliary subunit gamma 5)
- CALM3 (calmodulin 3)
- CBX4 (chromobox 4)
- CCL25 (C-C motif chemokine ligand 25)
- CCR9 (C-C motif chemokine receptor 9)
- CDHR1 (cadherin related family member 1)
- CEACAM1 (CEA cell adhesion molecule 1)
- CENPC (centromere protein C)
- CEP72 (centrosomal protein 72)
- CFH (complement factor H)
- CLIP1 (CAP-Gly domain containing linker protein 1)
- CNTN1 (contactin 1)
- COL11A2 (collagen type XI alpha 2 chain)
- COL1A1 (collagen type I alpha 1 chain)
- COL8A2 (collagen type VIII alpha 2 chain)
- CORIN (corin, serine peptidase)
- CPD (carboxypeptidase D)
- CRTC1 (CREB regulated transcription coactivator 1)
- CRY2 (cryptochrome circadian regulator 2)
- CYLD (CYLD lysine 63 deubiquitinase)
- CYP46A1 (cytochrome P450 family 46 subfamily A member 1)
- DBH (dopamine beta-hydroxylase)
- DCAF10 (DDB1 and CUL4 associated factor 10)
- DCTD (dCMP deaminase)
- DDX28 (DEAD-box helicase 28)
- DDX4 (DEAD-box helicase 4)
- DERA (deoxyribose-phosphate aldolase)
- DICER1 (dicer 1, ribonuclease III)
- DMWD (DM1 locus, WD repeat containing)
- DPM2 (dolichyl-phosphate mannosyltransferase subunit 2, regulatory)
- DPT (dermatopontin)
- DPY19L2P2 (DPY19L2 pseudogene 2)
- DSG2 (desmoglein 2)
- DTL (denticleless E3 ubiquitin protein ligase adapter)
- DVL1 (dishevelled segment polarity protein 1)
- EDA (ectodysplasin A)
- EDDM3B (epididymal protein 3B)
- EML3 (EMAP like 3)
- EPOR (erythropoietin receptor)
- ERG (ETS transcription factor ERG)
- ERLIN1 (ER lipid raft associated 1)
- EXD3 (exonuclease 3'-5' domain containing 3)
- FAM168B (family with sequence similarity 168 member B)
- FOXC2 (forkhead box C2)
- FRZB (frizzled related protein)
- GHR (growth hormone receptor)
- GPR107 (G protein-coupled receptor 107)
- GRN (granulin precursor)
- GTPBP1 (GTP binding protein 1)
- GZMA (granzyme A)
- HCG4B (HLA complex group 4B)
- HDGFL3 (HDGF like 3)
- HIGD1B (HIG1 hypoxia inducible domain family member 1B)
- HIGD2A (HIG1 hypoxia inducible domain family member 2A)
- HINT1 (histidine triad nucleotide binding protein 1)
- HLF (HLF transcription factor, PAR bZIP family member)
- HNF4G (hepatocyte nuclear factor 4 gamma)
- HNRNPA3 (heterogeneous nuclear ribonucleoprotein A3)
- HOMER2 (homer scaffold protein 2)
- HSF1 (heat shock transcription factor 1)
- HSP90B1 (heat shock protein 90 beta family member 1)
- HSPH1 (heat shock protein family H (Hsp110) member 1)
- ITGA2B (integrin subunit alpha 2b)
- ITPR1 (inositol 1,4,5-trisphosphate receptor type 1)
- JUN (Jun proto-oncogene, AP-1 transcription factor subunit)
- KATNA1 (katanin catalytic subunit A1)
- KLHL21 (kelch like family member 21)
- KNOP1 (lysine rich nucleolar protein 1)
- LAP3 (leucine aminopeptidase 3)
- MAPKBP1 (mitogen-activated protein kinase binding protein 1)
- MELK (maternal embryonic leucine zipper kinase)
- NEMP1 (nuclear envelope integral membrane protein 1)
- NKAPD1 (NKAP domain containing 1)
- NOTCH1 (notch receptor 1)
- NREP (neuronal regeneration related protein)
- NUDT21 (nudix hydrolase 21)
- OR10H2 (olfactory receptor family 10 subfamily H member 2)
- PAX4 (paired box 4)
- PDE4A (phosphodiesterase 4A)
- PEX1 (peroxisomal biogenesis factor 1)
- PHGDH (phosphoglycerate dehydrogenase)
- PLCE1 (phospholipase C epsilon 1)
- POU5F1P4 (POU class 5 homeobox 1 pseudogene 4)
- PTPN22 (protein tyrosine phosphatase non-receptor type 22)
- PTPRF (protein tyrosine phosphatase receptor type F)
- RAD51C (RAD51 paralog C)
- RBM15B (RNA binding motif protein 15B)
- REG1CP (regenerating family member 1 gamma, pseudogene)
- RITA1 (RBPJ interacting and tubulin associated 1)
- SIRT3 (sirtuin 3)
- SLC2A6 (solute carrier family 2 member 6)
- SMYD3 (SET and MYND domain containing 3)
- SORBS3 (sorbin and SH3 domain containing 3)
- STIMATE (STIM activating enhancer)
- SYK (spleen associated tyrosine kinase)
- SYNGR3 (synaptogyrin 3)
- TAF4 (TATA-box binding protein associated factor 4)
- TCP10L3 (t-complex 10 like 3 (pseudogene))
- TLCD3A (TLC domain containing 3A)
- TRIM13 (tripartite motif containing 13)
- UBE3B (ubiquitin protein ligase E3B)
- ZNF586 (zinc finger protein 586)

Down-regulated or lower (126):
LYST, LYRM1, CCDC144A, CYB5B, FHOD3, ADRA1A, FBP2, BLNK, IFNA2, DPF2, CFLAR, FBN2, TAT, CDKN2D, CSH1, ANKRD26, BAZ2A, AKT1, DSP, ATF6, CD24, IKBKE, AHCYL2, NRCAM, PAK4,
CHD3, AGRN, KRT85, H3C7, APOBEC3A, LPGAT1, ELP5, FOXO1, BCAT1, COL18A1, GAL, PLCB3, PLPP3, ADGRL4, PLS1, ATP5MG, ABCC6, CTAG2, CADM3, ARAP2, CRYZ, ABCC8, CHRNA3, ABCA8, NUP210,
CHL1, ARHGEF7, PGCKA1, DUSP7, BLOC1S1, BAIAP3, ADO, HESX1, SLF2, FAP, CYP1A2, SMNDC1, TEAD3, ALDH7A1, NPEPL1, ATP9A, CIB2, DDX3X, BMAL1, CENPS, FOXO4, BBLN, GNL3L, GBE1, AASDHPPT,
IL16, CAPRIN1, CLIC4, FERMT2, KIAA0509, KRT84, KARS1, COPB2, EID1, ELK4, FOXK2, REEP5, AURKA, TMCO1, PKIG, BLMH, WASHC4, ATIC, C2CD2, FN1, ASPN, ATXN7L1, CALM1, GFPT1, CSTF1,
EIF3G, STAT5B, GRB14, BMP3, ZNF451, AFF4, AOX1, FEZ1, ATP5PD, AIF1, KCNJ13, AARSD1, FAR2, ANAPC5, GABBR1, MAPKAPK2, BAD, CAPNS1, HAND2, ARMH3, GGA1, EFNA4, BCLAF1, DCAF16, KCNJ14,
PIN1
